Silenced gene: LYSMD1
Species: Homo sapiens
Database: CM4AI KOLF21J CRISPRi Gene Perturbation Atlas, Harmonizome

Up-regulated genes (286):
SV2C SPNS3 MTNR1B LOC124903233 CDK20 KCNA7 MINAR2 TMEM86B UGT2A1 HMX1 SOWAHB SLC39A5 MTA3 CLDN3 CFAP144 PPP1R21 GLCE BNC1 ST6GALNAC2 CYP4A11 SSH1 ZNF562 SIX1 ELAVL2 OR2A1
LY96 PTGFR HTR1E C6orf62 MYF6 DEFB124 IZUMO4 HP LDHC FOXA2 CDHR4 ACTL10 ABCA8 ZDHHC11 TMPPE MTTP MORC1 ZNF655 NTAQ1 SMCO3 MFN1 ZC3H12B SOX1 HAO2 PAPOLB
OR3A1 ECM1 IL12RB1 MYL7 IRX5 MICOS13 DCT MSI1 GH1 PCDHAC2 CWH43 RNF175 PDZD9 ATRNL1 CEACAM20 ADAT3 TPSB2 ZMYND15 TRABD2A CCR3 CX3CR1 FUT6 TMPRSS13 TEX101 GOLGA6L2
CHRNB3 NIM1K FGF6 CHRM4 CTBP2 CHRM2 DBX2 PLIN1 CYP2A6 CCDC27 GATA1 TM4SF1 BHMT2 RNF220 GDNF MESP1 TFAM TMC2 PRDM12 IHO1 FRG2C NPFFR1 PCDH8 OR7D2 AKR1C2
METTL23 PADI1 ACRBP PRSS41 TNNI2 NWD1 CBY2 ZNF385D FYB1 TERB2 HAVCR1 CROCC2 CELF3 SLC9C2 MAGEB17 BMP3 FAM120A NOTCH2 FOXD4L5 INTS12 P2RY6 RENBP TBX10 PHLDB3 GGA3
FBXO48 ACE2 THPO PLEKHG7 APOB ACVRL1 NANOS3 THADA DNASE1L2 METTL2B SH3KBP1 APOC2 OR52N5 VWA5B2 AGBL4 ACVR2A FH GTSE1 GIMAP2 DEPP1 OR2B6 DEFB108B KLHL33 FAM240A SLC13A5
FGF7 XPNPEP2 TMEM52B LRRC31 PSG3 BOP1 DHH COXFA4L2 ADD1 HLX GATA3 OASL DENND11 DSPP SAMD5 PRRT1B FSD1 CCDC166 BOLA2 DHX8 NUP98 TTC21A METTL25 FCMR ITPR1
GGN FZD1 SMIM14 ABLIM3 USP50 COL4A2 AOC1 PRPH2 OTOF PPBP GJC2 MPL POU3F3 IL33 PHACTR3 NFYA EVI2B FGF8 P2RX2 UCN MGLL MYEOV FAM216B TMSB15B KCNK5
NHLRC4 C19orf73 ARHGAP21 GJD2 CMPK2 NDUFAF7 TEKTL1 MOGAT3 ART1 KRTAP12-1 VWF ARL14EPL COX7A1 ADTRP MOV10L1 TRPM2 WFDC13 GDA KCNE4 KCND3 WWP1 PCDHGC4 DUSP29 BCHE CFAP54
ZNF648 SSX3 BAAT CLDN5 RETREG2 GSC CCER2 MRPL53 OBSCN FPR1 PKN2 VTCN1 ASB9 DLX3 LMOD3 CDH26 DLST BSX S100G CLDN2 IL6 PDYN GLT6D1 SGPP2 MTF2
NR1I3 CLK3 CLEC2A C1QTNF9 EPO TMPRSS15 GFOD2 PCDHGB1 PMP2 TP53AIP1 PRKACA CYP1A1 TMEM256 AZGP1 MRLN TTR PPM1F RGS22 MYO10 TEX52 NYAP2 RTL5 TMEM217 SP9 SLC6A2
OR2T8 INHBC PRB2 GRIN2A SLC2A2 PACSIN3 PTPN6 AGT CSF3R COL20A1 EGLN2
